Organism: Homo sapiens
Source: Harmonizome dataset LINCS L1000 CMAP Chemical Perturbation Consensus Signatures
Set type: small molecule perturbation
Association: gene-small molecule associations by differential expression of gene following small molecule perturbation
Measurement: gene expression by L1000 assay

Increased expression (227):
RPS14, TSPY1, MRPL12, DNAH2, RPL29, CDHR1, ACTA2, RPL13, DNASE1L3, PLA2G3, SPTBN1, RPS29, OR1D2, FMO2, NOX1, CARTPT, CASR, RBMS3, UXT, ABCA11P, FOXP3, SLC66A1, C1QBP, RPS13, OR2H1,
CRYBB3, C7, CXCR4, HDAC6, NTF3, COL4A3, CYP26B1, SCN5A, KCNJ9, HLA-DRA, KLHL29, PCYOX1, RNASET2, LY86, ACKR2, KCNJ14, SCN10A, RACK1, PPA1, SFTPD, RBBP4, MDN1, METTL8, LIMD1, CDKL2,
HLA-DRB1, PIGR, LHX6, TRIM16, TOMM20, MEGF8, PGLYRP4, ACADL, BTF3, PTGER4, MSH6, CHRNB3, FBXW10B, CCDC68, ZNF536, KHDRBS2, MCC, LILRA4, THRAP3, STXBP2, RNASE6, RB1, TMLHE, RPS15, CHRM4,
BFSP1, EIF2B2, MAP2K6, WDR1, HMHB1, WDR4, TNNI3K, NXPE4, FCER2, CHMP1B, ANXA6, RPS8, SLC13A4, ARHGEF15, MLEC, TUBB2A, ST7L, PCBD1, TEX13B, SET, DPF3, BUB1, ALPL, PRB3, GJB4,
IVL, GP2, SYNE3, AGMAT, GIMAP6, DOP1B, MGAT5, IRF8, PRMT5, GLRA2, SLC9A7, RBPJL, SEH1L, ADH1B, RPL18, PEX7, MRPS12, CUBN, INO80D, VPS13D, TPGS2, GPI, TFCP2L1, SLFN12, MRPL17,
RPL3, ATP1A1, WNT2B, MCCC1, ABCA8, CCNG1, KLK15, NDUFA10, PHAF1, PDE7B, LAPTM5, MRPL3, MMS19, TRPV2, MYL9, CDX1, TGM5, SLC19A4P, RGS5, FAM124B, LLGL1, ESPN, HNF1B, EDF1, PRB1,
TUBA8, PPP2R3A, FUT7, RPS20, HAND1, ARPC1A, CEP41, AOC1, ADORA2B, CCL24, DCHS2, MOCS3, PSMD8, ALDH18A1, ATP2C2, GNAT2, NDUFS8, WSB2, KCNC3, DOCK6, APAF1, TMSB4Y, DLX6, PREX2, KCNK3,
HOXB3, RPL23AP32, TUBA1C, PCSK2, KCNC1, SDHB, PSG7, TBC1D16, FEV, CDK18, GPR52, TLK1, POM121L2, NEUROD6, PSG4, ARTN, CYP11B1, NISCH, MADCAM1, CEACAM4, CHGB, PDCD2, GPA33, TNK1, B3GNT2,
ICAM3, CH25H, LRRC41, ATG10, SHBG, STOML2, RPS6, MYH11, SYT2, TOMM22, CDKAL1, PLCB4, ARHGAP24, RPL14, ATP10A, C22orf31, CFAP74, EBF2, ACTL6B, PREP, STX3, MCAM, NPEPPS, CACNG5, OXA1L,
TET3, EIF5A

Decreased expression (205):
SLC11A2, LGALS8, ATF5, SYCP2, AQP9, RGS2, VNN2, ADAM2, MST1, ATG2A, SLC11A1, LRP2BP, GNA12, H2BC21, EML3, CD3E, ITK, TFAP2C, HEXA, RIBC2, FBXL7, BANP, SPSB3, BCL2A1, C5AR1,
MYD88, TPD52L2, AKR7A2, MOCOS, COL4A5, RGS13, CD6, MEPE, ALAS2, MYL1, SOX30, GCNT2, IGHMBP2, KLRC3, ADGRG3, MNS1, KLRD1, TENM1, IDS, TRIM17, CRELD2, IL18RAP, NADK, DTWD1, CXCL3,
CDC34, COBL, TM4SF4, PPBP, SECTM1, CYB5R3, LRRC49, COL2A1, BMP1, ZNF331, ARL4A, MMP13, CNTN1, FECH, ASGR1, CCL5, CSF3R, CNTLN, USP3, BASP1, CAMK2N1, PROZ, IFFO1, CYP27B1, TRPS1,
STOML1, AGO4, TAX1BP1, TBL1X, KLHDC10, PLAUR, RABGAP1L, CEP63, VPS37C, VPS39, DUT, NPL, EEF1A1, DDI2, TUBB1, CYP7A1, SLC30A4, NR3C1, ACTL8, STC1, SLC34A1, ABCC2, TMEM158, TMC5, PBX1,
FOXO3, COL6A2, CD2, GGA1, BRD1, PARP16, MGRN1, H1-0, TJAP1, MARF1, SCAPER, FBRS, GNMT, BTD, PDIA3, ARIH1, H2BC13, AFP, HIRA, OGFOD2, MCOLN1, DOP1A, SLC30A10, NAA60, THAP9,
CDK11A, SSBP2, ASB7, ERO1B, ZNF254, TRIM58, PPP4R3B, NSUN3, ABCC10, DNAJC22, CADM1, ATP5F1E, SEMA3A, EPB42, ADAM8, HGFAC, KERA, ARFGAP3, H2AC6, CLCN7, RBM38, H1-10, TIMM22, SLC25A17, BMAL1,
MAN2A2, PLA2G7, ABCA7, HMGXB3, TUBAL3, CD4, MTNAP1, C1orf115, KLRK1, LIPC, GTPBP2, PIK3R1, PGRMC2, AMBP, NR0B1, CKAP4, MLF2, FCGR3B, CEP290, DCAF11, ATP4B, MMP16, ZMIZ2, ZBTB3, PEX11A,
ACP3, KIAA0930, ATP6V1E1, IRX4, UBE3A, BIRC2, MEGF6, THSD4, MAGOHB, TEX14, FAM186A, AHSP, OAZ2, KCNN2, RNF123, TRAPPC3, ZC3H12A, NBL1, TMEM254, N4BP2L2, BCL3, RTL8A, AP4E1, KRT31, CCDC121,
LINC00115, NOTCH2NLA, THPO, PRR5, ZNF480

Gene list: BRD-K27229533
